Gene list: CPC006 U937 6H-BRD-K05649647-20.0
Species: Homo sapiens
Database: Enrichr library LINCS L1000 Chem Pert
Set type: genes differentially expressed after treatment with a drug or compound
Resource: https://clue.io/

Up-regulated or higher (102):
- FOXF1 (forkhead box F1)
- IPO9 (importin 9)
- FBXO9 (F-box protein 9)
- CYB561 (cytochrome b561)
- TRAM2 (translocation associated membrane protein 2)
- ANGPT2 (angiopoietin 2)
- C6orf62 (chromosome 6 open reading frame 62)
- FTSJ1 (FtsJ RNA 2'-O-methyltransferase 1)
- USP1 (ubiquitin specific peptidase 1)
- ADCYAP1 (adenylate cyclase activating polypeptide 1)
- CPD (carboxypeptidase D)
- KLHDC8A (kelch domain containing 8A)
- C11ORF48
- LMF2 (lipase maturation factor 2)
- GRID2 (glutamate ionotropic receptor delta type subunit 2)
- KDELR2 (KDEL endoplasmic reticulum protein retention receptor 2)
- HADH (hydroxyacyl-CoA dehydrogenase)
- GOSR2 (golgi SNAP receptor complex member 2)
- KHDC4 (KH domain containing 4, pre-mRNA splicing factor)
- ADH5 (alcohol dehydrogenase 5 (class III), chi polypeptide)
- C5 (complement C5)
- BAX (BCL2 associated X, apoptosis regulator)
- ANP32A (acidic nuclear phosphoprotein 32 family member A)
- DNAH3 (dynein axonemal heavy chain 3)
- CRBN (cereblon)
- CALM1 (calmodulin 1)
- DYNC2LI1 (dynein cytoplasmic 2 light intermediate chain 1)
- GRK6 (G protein-coupled receptor kinase 6)
- ELAVL1 (ELAV like RNA binding protein 1)
- FAM149B1 (family with sequence similarity 149 member B1)
- BAIAP3 (BAI1 associated protein 3)
- B4GALT6 (beta-1,4-galactosyltransferase 6)
- AP3S2 (adaptor related protein complex 3 subunit sigma 2)
- BTF3P11 (basic transcription factor 3 pseudogene 11)
- HESX1 (HESX homeobox 1)
- SMYD3 (SET and MYND domain containing 3)
- RAD50 (RAD50 double strand break repair protein)
- BCAS3 (BCAS3 microtubule associated cell migration factor)
- HECW1 (HECT, C2 and WW domain containing E3 ubiquitin protein ligase 1)
- BTBD3 (BTB domain containing 3)
- ZNF629 (zinc finger protein 629)
- ELOVL5 (ELOVL fatty acid elongase 5)
- ATP5PD (ATP synthase peripheral stalk subunit d)
- CDV3 (CDV3 homolog)
- FAM153A (family with sequence similarity 153 member A)
- TRIM13 (tripartite motif containing 13)
- ASRGL1 (asparaginase and isoaspartyl peptidase 1)
- CLCA2 (chloride channel accessory 2)
- JUN (Jun proto-oncogene, AP-1 transcription factor subunit)
- SLC29A1 (solute carrier family 29 member 1 (Augustine blood group))
- EI24 (EI24 autophagy associated transmembrane protein)
- ERLIN1 (ER lipid raft associated 1)
- GREM2 (gremlin 2, DAN family BMP antagonist)
- CEP76 (centrosomal protein 76)
- PLXNA1 (plexin A1)
- FLAD1 (flavin adenine dinucleotide synthetase 1)
- FBXL12 (F-box and leucine rich repeat protein 12)
- PLXDC1 (plexin domain containing 1)
- DNAJA3 (DnaJ heat shock protein family (Hsp40) member A3)
- EIF1AX (eukaryotic translation initiation factor 1A X-linked)
- BID (BH3 interacting domain death agonist)
- DNMBP (dynamin binding protein)
- FEZ2 (fasciculation and elongation protein zeta 2)
- DCAF10 (DDB1 and CUL4 associated factor 10)
- CCDC81 (coiled-coil domain containing 81)
- CCR2 (C-C motif chemokine receptor 2)
- CRHR2 (corticotropin releasing hormone receptor 2)
- ARNT2 (aryl hydrocarbon receptor nuclear translocator 2)
- ERG (ETS transcription factor ERG)
- EPOR (erythropoietin receptor)
- ERAP1 (endoplasmic reticulum aminopeptidase 1)
- DRD2 (dopamine receptor D2)
- CCND2 (cyclin D2)
- NALF1 (NALCN channel auxiliary factor 1)
- CDHR1 (cadherin related family member 1)
- SLC25A46 (solute carrier family 25 member 46)
- HNF4G (hepatocyte nuclear factor 4 gamma)
- HK1 (hexokinase 1)
- ABR (ABR activator of RhoGEF and GTPase)
- PPP2R5D (protein phosphatase 2 regulatory subunit B'delta)
- DNAH9 (dynein axonemal heavy chain 9)
- AMDHD2 (amidohydrolase domain containing 2)
- CAT (catalase)
- CDH3 (cadherin 3)
- ARMH3 (armadillo like helical domain containing 3)
- CCKBR (cholecystokinin B receptor)
- C2CD5 (C2 calcium dependent domain containing 5)
- CCL25 (C-C motif chemokine ligand 25)
- ZWINT (ZW10 interacting kinetochore protein)
- OGT (O-linked N-acetylglucosamine (GlcNAc) transferase)
- STX1A (syntaxin 1A)
- PLSCR2 (phospholipid scramblase 2)
- BLOC1S1 (biogenesis of lysosomal organelles complex 1 subunit 1)
- BECN1 (beclin 1)
- TCF20 (transcription factor 20)
- CA14 (carbonic anhydrase 14)
- SLC19A4P (solute carrier family 19 member 4, pseudogene)
- HS6ST1 (heparan sulfate 6-O-sulfotransferase 1)
- DARS1 (aspartyl-tRNA synthetase 1)
- IVNS1ABP (influenza virus NS1A binding protein)
- HCCS (holocytochrome c synthase)
- IDH2 (isocitrate dehydrogenase (NADP(+)) 2)

Down-regulated or lower (82):
ACAA1, ACOX1, ACTB, ADGRE5, ADRB3, ALOX5AP, ANO10, ARHGEF6, ARID1A, ATG4B, ATP5PO, BCLAF1, BMP3, BSPRY, CASP1, CCL18, CD2BP2, CD44, CDK6, CENPC, CHMP6, CHRNA3, CNOT3, CNOT6, CNOT8,
COL11A2, COL18A1, CRIPT, CSNK2A1, CSRNP2, CTAGE11P, CYP2A7, DHX29, DICER1, DOCK9, EML3, ENOPH1, EPS15, ETV5, FAM182B, FAM53B, FOXG1, HFE, HMG20B, HSP90B1, HSPH1, ICAM3, IFI44L, IGFBP1, IGHM,
INF2, ING1, IQGAP2, ITIH4, LHX1, LOC100287387, LPGAT1, MAN2B1, MBNL1, MELK, NALF2, NOTCH1, NR2F6, NR3C1, NREP, NRF1, NRG1, NRSN2, NRTN, PCM1, PMS2P3, PRNP, PTK2, PTPRC, RGS10,
SLC35F6, SPRED2, TEDC2, TMEM161A, VAMP3, YIPF1, ZNF586
